# AD-30-OK99_1uM

Organism: Homo sapiens
Source: Harmonizome dataset NIBR DRUG-seq U2OS MoA Box Gene Expression Profiles
Set type: drug perturbation
Association: gene-drug perturbation associations by differential expression of gene following drug perturbation
Measurement: gene expression by RNA-seq

Dose=1uM, 3-Isobutyl-8-(6-methoxy-isoquinolin-4-ylmethyl)-1-methyl-3,7-dihydro-purine-2,6-dione, Phosphodiesterase V (PDE5A) Inhibitors targeting PDE5A (Novartis, 9821924)

Increased expression (87):
RPL35, PHPT1, NAXE, MYL2, LSM7, COX6B1, SSR4, RABAC1, FAU, FES, RPS10, C19orf33, MRPL13, RPL18, CSNK2B, RPLP2, TIMM50, RPL18A, NDUFA11, FAAP20, RPLP1, COX7C, SELENOW, LGALS1, COX8A,
SCAND1, MT1E, TMEM256, C12orf57, RPS9, ARL2, YIF1B, RPS15, RPS5, MZT2B, YIF1A, TIMP1, NDUFA13, COX5B, NSMCE1, NAT14, VPS28, MZT2A, RPL28, KRT17, GAPDH, CRYAB, S100A9, UBC, MICOS13,
CENPX, ATP6V0B, UBA52, FIBCD1, ATP5MC1, MT2A, LAMTOR4, HSD17B10, BLOC1S1, SERF2, S100A6, POLR2L, PFDN5, LAGE3, CCNI, RPS19, NAA38, NDUFS7, KDM5B, TMEM160, APRT, DPM3, FAHD2B, NDUFB11, NDUFB7,
NUDT8, GPAA1, SELENOH, TBCB, NUBP2, TNNI3, CLEC11A, IFITM3, RPS16, SIGIRR, TMEM258, PFN1

Decreased expression (57):
- DNASE1L1 (deoxyribonuclease 1 like 1)
- MRPL44 (mitochondrial ribosomal protein L44)
- SUMO2 (small ubiquitin like modifier 2)
- HNRNPA2B1 (heterogeneous nuclear ribonucleoprotein A2/B1)
- SEZ6L2 (seizure related 6 homolog like 2)
- WEE1 (WEE1 G2 checkpoint kinase)
- ZNF703 (zinc finger protein 703)
- ATP6V0E2 (ATPase H+ transporting V0 subunit e2)
- XPC (XPC complex subunit, DNA damage recognition and repair factor)
- SLC52A2 (solute carrier family 52 member 2)
- CAV1 (caveolin 1)
- RNPS1 (RNA binding protein with serine rich domain 1)
- COTL1 (coactosin like F-actin binding protein 1)
- SF3B1 (splicing factor 3b subunit 1)
- DNAJC5 (DnaJ heat shock protein family (Hsp40) member C5)
- TPM1 (tropomyosin 1)
- NDN (necdin, MAGE family member)
- SLBP (stem-loop histone mRNA binding protein)
- RBM3 (RNA binding motif protein 3)
- CENPF (centromere protein F)
- PTMA (prothymosin alpha)
- HNRNPAB (heterogeneous nuclear ribonucleoprotein A/B)
- PTP4A2 (protein tyrosine phosphatase 4A2)
- KRI1 (KRI1 homolog)
- SFXN2 (sideroflexin 2)
- CIAO2A (cytosolic iron-sulfur assembly component 2A)
- WWC2 (WW and C2 domain containing 2)
- YBX3 (Y-box binding protein 3)
- SPAG9 (sperm associated antigen 9)
- WDR43 (WD repeat domain 43)
- AKIRIN2 (akirin 2)
- TRIM7 (tripartite motif containing 7)
- BUB1 (BUB1 mitotic checkpoint serine/threonine kinase)
- WBP11 (WW domain binding protein 11)
- DYNC1LI2 (dynein cytoplasmic 1 light intermediate chain 2)
- TULP4 (TUB like protein 4)
- DHRS2 (dehydrogenase/reductase 2)
- NDRG1 (N-myc downstream regulated 1)
- NECTIN1 (nectin cell adhesion molecule 1)
- STAMBP (STAM binding protein)
- ICE1 (interactor of little elongation complex ELL subunit 1)
- MTCH1 (mitochondrial carrier 1)
- BMS1 (BMS1 ribosome biogenesis factor)
- UBAP1 (ubiquitin associated protein 1)
- SMIM10L1 (small integral membrane protein 10 like 1)
- LCLAT1 (lysocardiolipin acyltransferase 1)
- PHF3 (PHD finger protein 3)
- DNMT1 (DNA methyltransferase 1)
- NOL9 (nucleolar protein 9)
- TMEM115 (transmembrane protein 115)
- EEF1A1 (eukaryotic translation elongation factor 1 alpha 1)
- DHX9 (DExH-box helicase 9)
- ADAM19 (ADAM metallopeptidase domain 19)
- MED24 (mediator complex subunit 24)
- SRSF2 (serine and arginine rich splicing factor 2)
- PRPF4 (pre-mRNA splicing tri-snRNP complex factor PRPF4)
- COL1A1 (collagen type I alpha 1 chain)

Link: https://pubchem.ncbi.nlm.nih.gov/compound/9821924
